Organism: Homo sapiens
Source: Enrichr library LINCS L1000 Chem Pert Consensus Sigs
Set type: genes differentially expressed after treatment with a drug or compound
Resource: https://maayanlab.cloud/sigcom-lincs/#/Download

Up-regulated or higher (248):
SPRED2, COL4A3, OPHN1, CD3D, NHERF1, DDX18, RRM1, CKB, NDRG4, CTBP2, AKAP1, OAT, SLC5A6, USP46, ITPKB, LIMA1, CTR9, MAP7, CRABP1, RIMS3, CRK, RUSC1, CLIP2, SGK1, NTRK2,
WFDC1, ELANE, LITAF, NR2F1, COL6A3, APOA2, EXOSC4, CD1A, MFSD12, HOXB2, PPP3CA, MMP10, OLFM1, POLR2I, GZMA, AFP, GATAD2A, IFRD2, DEFB1, SERPINB3, YWHAB, PEG10, ITGA2, DLC1, DDX21,
ATP8B1, OGFOD1, POU2AF1, ZNF160, NPEPPS, CCDC86, HNRNPH1, WSB2, NUCKS1, CTBP1, MAN1C1, GTPBP8, ZNF512B, GAL, HMG20B, SMC3, SUCLG2, ELAVL4, P2RX5, BMP2, PDP1, MCM10, PI3, ABAT, CEACAM7,
DUOX2, ATP9A, LYZ, CXCL12, PEG3, HOXD1, A2M, PSD3, TUBB3, LGALS2, SUSD4, AIM2, EEF1A2, DSC2, DEGS1, NFATC3, RAD23B, CYFIP2, HNMT, CIRBP, DPP4, ATP8A1, APOBEC3B, SOX10, RFX5,
PLEKHB2, CCL2, LCK, NUTF2, TFF1, RNF167, BICD2, WWTR1, RGL1, ITGB7, HNRNPL, NES, MKNK2, GOT2, CEACAM5, PRDX2, JPT1, GRK5, DSG3, STC1, DLG5, AK1, PPP2R5E, SKAP2, TRIB2,
S100A7, TLR4, FMO2, SVIL, PBK, EIF1AY, TUBB2B, ADGRF5, ADARB1, STAP1, SPRY2, PDGFD, ELP1, STUB1, GALC, ANK3, SLC1A1, GNA14, SDC2, TOB2, FA2H, HMGN3, IKBKE, ASPA, PMP22,
COL1A2, ADD3, GLTP, PLAC8, SRC, CALD1, TUBB4B, PDE9A, BCL7A, PLCL1, COL3A1, CCNE2, SRRM1, SHB, NUP62, CLCA4, CD96, NVL, PDE4D, SLC2A4RG, TARP, PAPSS2, CA11, RNF144A, CSGALNACT1,
C7, ADCY1, HOXC6, LY6D, FASTKD5, CYCS, FABP5, PLLP, RASGRP1, G3BP1, PLK1, CXCL1, NEBL, CEACAM1, KLRK1, RPS4Y1, TM4SF1, KPNB1, SERPINB4, RPRD2, CTSW, MPRIP, SUPV3L1, GPC3, CD38,
MGP, LMNB1, MAF, COLEC12, BPHL, RCAN2, ZNF423, CUX1, COL6A1, HIP1, HSPA8, RETREG1, LIMCH1, RGS5, TRIM24, PDGFA, SPRY4, SNTB2, RBM47, GPA33, MSANTD2, ABCD3, PDGFRA, CDC20, TMPRSS2,
CCNA2, GASK1B, CYC1, KRT16, ZKSCAN1, BEX3, AQP3, STX1A, CAST, PXMP2, SELENOP, JAG1, GUCY1A1, PCYOX1, TUBB2A, G3BP2, PRKCQ, NOP56, RBM4, PRRG1, PTGDS, STS, NNAT

Down-regulated or lower (244):
AAMDC, ABHD4, ACSL4, ADIRF, AKR1C3, ALCAM, ALOX5, ANKRA2, ANO1, AP3S1, APOC2, APOD, AREG, ARMCX6, ASNS, BCAT1, BCL2A1, BET1, BEX1, BHLHE40, C1QA, C1QB, C1QTNF3, C1R, C1S,
CADM1, CANX, CD163, CD59, CDC42EP3, CETN2, CFH, CIAO3, CLGN, CLU, COL11A1, COMP, COPS7A, CRIP2, CYBRD1, CYFIP1, DACH1, DACT1, DDIT3, DDIT4, DDOST, DEPP1, DFFA, DNAJA3, DNAJB9,
DNALI1, DSP, DYNLT1, EIF4E2, EIF5, ELK3, ENO2, EPCAM, ERBB4, F13A1, F5, FCGRT, FGF9, FGFR2, FGL1, FKBP11, FLG, FOS, FPR1, FST, FTH1, G6PD, GAB2, GADD45B, GAS6,
GATM, GC, GGH, GLUL, GNPDA1, GOLPH3L, GPNMB, GPX2, GSTT2, GUK1, HAL, HERPUD1, HILPDA, HMGB3, HMGCS1, HMOX1, HPGD, HSD11B1, HSPA13, HSPA6, ID4, IFI27, IGFBP5, IGFBP6, IKZF1,
IL1A, INHBA, IPO13, IRS2, ISG20, ISLR, ITGB4, KIAA0753, KLF5, KRCC1, KRT18, KRT19, KRT23, KRT5, KRT7, KRT8, LANCL2, LGALS4, LMO3, LTBP1, LUC7L, LYVE1, MEIS1, METTL22, MFAP5,
MMP7, MOSPD1, MSLN, MSMO1, MT1G, MYB, NAGK, NAMPT, NAXD, NDEL1, NEK3, NMI, NNMT, NPC2, NPIPB3, NSDHL, NT5E, NUCB2, NUDT11, NUPR1, ODC1, OLFML2B, OLFML3, OXTR, P4HB,
PAK1, PAN2, PARP2, PCK2, PDLIM1, PEA15, PENK, PFDN5, PHF11, PINK1, PKP2, PLEKHB1, PLOD2, PLTP, PPBP, PPOX, PRAME, PSMD2, PTH2R, RAB4A, RABAC1, RASA1, RGS10, RNF14, RRS1,
RSRP1, RUBCNL, S100A2, S100A8, SAP18, SCG5, SCRG1, SDC4, SDF2L1, SEC14L1, SEC61G, SEC63, SEMA6A, SERHL2, SERPINB2, SERPINB8, SERPINE2, SERPINF1, SERPING1, SLC15A2, SLC25A14, SLC3A2, SLPI, SND1, SNX3,
SNX7, SPINT2, SPON1, SQSTM1, SSR4, STK38L, STXBP2, SULF1, SYBU, TACSTD2, TAGLN2, THY1, TIMM9, TIMP1, TKTL1, TM2D3, TM4SF4, TMED3, TMEM176A, TMPRSS3, TNFRSF12A, TNS1, TP53I3, TPP1, TPSAB1,
TRAPPC3, TSPAN13, TST, TUFT1, TXNDC9, UBE2E3, UCHL1, UCHL3, UFM1, UNC50, UXT, VAMP5, VCAM1, VEGFC, VSIG4, WDR13, WFDC2, YIF1A, ZW10

Set: Tocainide
